CPD002 MCF7 24H-avermectin b1a-10.0
Homo sapiens, Enrichr library LINCS L1000 Chem Pert

Set type: genes differentially expressed after treatment with a drug or compound
Resource: https://clue.io/

Up-regulated or higher (94):
CGGBP1 DDX31 PGAM1 ZNF783 CSF2RA CTRB2 FOXM1 CYP2E1 ERAP1 JPT2 PRKCI KCNN4 GRIK1 FOXC2 INF2 ADH5 LHX2 GAPDH FBXL12 UCP3 SLC14A2 KHDRBS3 HNRNPA3 RGS9 SLC27A3
BHLHE40 BMP10 UBQLN2 CEP76 BTF3P11 ALG12 NOX1 CCND1 IL12A HUNK TBC1D1 EI24 CFAP68 CUL4B AGRN C2CD5 PAX8 MRPL15 C1orf35 ZNF79 HSD17B11 CYLD NUDT21 CPD FUBP1
HNRNPM ACKR4 APOE PTPRC HUS1 LDLRAP1 TANC2 ATN1 DMWD CHAC1 ZNHIT6 ZNHIT3 GRID2 ACTL7A TLE6 APBA1 MVB12B KAT7 ZNHIT2 PPP2R5D PTK2B ARIH1 TALDO1 TNFAIP8 TRIM13
DNAJB4 PWP1 MTCL1 BCKDHB CEP104 CCL25 PRKX COL8A2 IGFBP1 GJD2 CYP2W1 EPOR PRY BLOC1S1 ADAMTS7 PPP6R1 TM9SF1 HESX1 NPRL3

Down-regulated or lower (57):
G6PC2, DNAJC9, OXCT1, JMJD6, EED, RPN1, ELK4, TGFBR2, DDX5, DLK2, DSP, ZNF329, AMH, ARL1, DR1, CNOT4, ATP8B4, CLEC2B, CTR9, IFNA2, STAT5B, CLTC, FLJ11292, TIMM17B, C8A,
FOLH1, NGRN, NALF2, CALR, CHD3, CDK2, DUSP3, BMP15, DEGS1, HNF4A, EIF4EBP1, GGTLC2, AMD1, BBX, GPX7, ATP2B2, ACTB, SACK1E, CENPA, ST3GAL5, HLF, KIFBP, AAK1, GUCY1A2, CES3,
CADM4, HLA-DRB6, NOTCH1, ATP6V1D, ADRB2, CCND3, FLAD1
